Organism: Homo sapiens
Source: Harmonizome dataset LINCS L1000 CMAP Signatures of Differentially Expressed Genes for Small Molecules
Set type: small molecule perturbation
Association: gene-small molecule associations by differential expression of gene following small molecule perturbation
Measurement: gene expression by L1000 assay

Increased expression (34):
1060P11.3 BEX1 BHLHE40 CA2 CCDC86 CDH1 CLIC4 CTSH CXCL10 CXCL13 CXCL14 DAPK1 DCN ENPP2 ETS2 FADS1 GNAS HLA-DQA1 HMGCS1 ID1 IL32 KRT17 LAT2 MAP7 MN1
PACSIN3 PHACTR2 PLCB4 RGS5 SPRR1A STK26 TCF4 TSPAN13 WIF1

Decreased expression (38):
PHLDA1 SRPX EMP1 CRISP3 SRSF7 VAT1 DHRS2 CNN1 CXCL6 SPEN IGFBP5 PEG10 PRUNE2 EVI2A GPM6B LPL KLK10 IKZF1 LCN2 CALB1 SH3YL1 LEPR CAST COL1A2 SET
LMO4 H2AC6 PTX3 FCGR2B CAV1 CXCL5 ARL4A KLK11 SCNN1A EVI2B ALOX5 DDX17 CCNE2

Gene set: BRD-K51998148_-666_A375_6.0_h_10.0_um
